Organism: Homo sapiens
Source: Enrichr library Old CMAP
Set type: genes differentially expressed after treatment with a drug or compound
Resource: http://www.broadinstitute.org/cmap/

Up-regulated or higher (100):
- ABCA11P (ATP binding cassette subfamily A member 11, pseudogene)
- ACOT11 (acyl-CoA thioesterase 11)
- ADAMTS12 (ADAM metallopeptidase with thrombospondin type 1 motif 12)
- AIM2 (absent in melanoma 2)
- AIRIM (AFG2 interacting ribosome maturation factor)
- AKAP13 (A-kinase anchoring protein 13)
- AKAP7 (A-kinase anchoring protein 7)
- ALDOB (aldolase, fructose-bisphosphate B)
- ALPK1 (alpha kinase 1)
- APAF1 (apoptotic peptidase activating factor 1)
- BUB3 (BUB3 mitotic checkpoint protein)
- C2orf68 (chromosome 2 open reading frame 68)
- CA5BP1 (carbonic anhydrase 5B pseudogene 1)
- CBFA2T2 (CBFA2/RUNX1 partner transcriptional co-repressor 2)
- CBL (Cbl proto-oncogene)
- CCDC25 (coiled-coil domain containing 25)
- CCS (copper chaperone for superoxide dismutase)
- CD320 (CD320 molecule)
- CDKN1A (cyclin dependent kinase inhibitor 1A)
- CEACAM7 (CEA cell adhesion molecule 7)
- CENPI (centromere protein I)
- CFLAR (CASP8 and FADD like apoptosis regulator)
- CHI3L2 (chitinase 3 like 2)
- CKMT2 (creatine kinase, mitochondrial 2)
- CNP (2',3'-cyclic nucleotide 3' phosphodiesterase)
- CSH2 (chorionic somatomammotropin hormone 2)
- CYB561 (cytochrome b561)
- DCN (decorin)
- DGCR11 (DiGeorge syndrome critical region gene 11)
- DIP2C (DIP2 acetate--CoA ligase C (putative))
- DUS2 (dihydrouridine synthase 2)
- EGR4 (early growth response 4)
- EML2 (EMAP like 2)
- FEM1B (fem-1 homolog B)
- FOXN3 (forkhead box N3)
- FUT6 (fucosyltransferase 6)
- GNA11 (G protein subunit alpha 11)
- GNAZ (G protein subunit alpha z)
- GNB1L (G protein subunit beta 1 like)
- GRIK5 (glutamate ionotropic receptor kainate type subunit 5)
- HFE (homeostatic iron regulator)
- HLA-DOA (major histocompatibility complex, class II, DO alpha)
- HOXD1 (homeobox D1)
- HTT (huntingtin)
- ICAM1 (intercellular adhesion molecule 1)
- IDH3G (isocitrate dehydrogenase (NAD(+)) 3 non-catalytic subunit gamma)
- IL1RAPL2 (interleukin 1 receptor accessory protein like 2)
- INO80B (INO80 complex subunit B)
- INPP5K (inositol polyphosphate-5-phosphatase K)
- ITSN1 (intersectin 1)
- KLK2 (kallikrein related peptidase 2)
- LPAR1 (lysophosphatidic acid receptor 1)
- LRTM1 (leucine rich repeat transmembrane protein 1)
- LZTS3 (leucine zipper tumor suppressor family member 3)
- MAFB (MAF bZIP transcription factor B)
- MARS1 (methionyl-tRNA synthetase 1)
- MECP2 (methyl-CpG binding protein 2)
- MED18 (mediator complex subunit 18)
- MLEC (malectin)
- MLLT10 (MLLT10 histone lysine methyltransferase DOT1L cofactor)
- MMP25 (matrix metallopeptidase 25)
- NEDD8 (NEDD8 ubiquitin like modifier)
- NOP16 (NOP16 nucleolar protein)
- PAK3 (p21 (RAC1) activated kinase 3)
- PCSK6 (proprotein convertase subtilisin/kexin type 6)
- PDE4B (phosphodiesterase 4B)
- PFDN6 (prefoldin subunit 6)
- PIAS4 (protein inhibitor of activated STAT 4)
- PLXNA3 (plexin A3)
- PPP1R3D (protein phosphatase 1 regulatory subunit 3D)
- PRDM14 (PR/SET domain 14)
- PRKAR2A (protein kinase cAMP-dependent type II regulatory subunit alpha)
- RAB11FIP3 (RAB11 family interacting protein 3)
- RAB3IL1 (RAB3A interacting protein like 1)
- RAB6B (RAB6B, member RAS oncogene family)
- RANBP1 (RAN binding protein 1)
- RHOH (ras homolog family member H)
- RPAP2 (RNA polymerase II associated protein 2)
- SALL2 (spalt like transcription factor 2)
- SAR1A (secretion associated Ras related GTPase 1A)
- SEZ6L (seizure related 6 homolog like)
- SFTPC (surfactant protein C)
- SLC4A4 (solute carrier family 4 member 4)
- SMYD5 (SMYD family member 5)
- STAB2 (stabilin 2)
- STAC (SH3 and cysteine rich domain)
- STRN4 (striatin 4)
- SURF2 (surfeit 2)
- TCP11L1 (t-complex 11 like 1)
- TM7SF2 (transmembrane 7 superfamily member 2)
- TMPRSS6 (transmembrane serine protease 6)
- TPSG1 (tryptase gamma 1)
- TRAPPC14 (trafficking protein particle complex subunit 14)
- TSC2 (TSC complex subunit 2)
- VDR (vitamin D receptor)
- XPNPEP2 (X-prolyl aminopeptidase 2)
- YKT6 (YKT6 vesicular SNARE protein)
- ZBTB40 (zinc finger and BTB domain containing 40)
- ZC3H12A (zinc finger CCCH-type containing 12A)
- ZMAT5 (zinc finger matrin-type 5)

Down-regulated or lower (100):
- NUCB2 (nucleobindin 2)
- MAGOHB (mago homolog B, exon junction complex subunit)
- OXR1 (oxidation resistance 1)
- SREK1 (splicing regulatory glutamic acid and lysine rich protein 1)
- ACSL4 (acyl-CoA synthetase long chain family member 4)
- ZNF302 (zinc finger protein 302)
- PIK3C2A (phosphatidylinositol-4-phosphate 3-kinase catalytic subunit type 2 alpha)
- STN1 (STN1 subunit of CST complex)
- CLN6 (CLN6 transmembrane ER protein)
- SPIN1 (spindlin 1)
- NSMF (NMDA receptor synaptonuclear signaling and neuronal migration factor)
- DENND4A (DENN domain containing 4A)
- ECT2 (epithelial cell transforming 2)
- AHR (aryl hydrocarbon receptor)
- ZNF432 (zinc finger protein 432)
- RP2 (RP2 activator of ARL3 GTPase)
- MGAM (maltase-glucoamylase)
- BLVRB (biliverdin reductase B)
- RPS14P3 (ribosomal protein S14 pseudogene 3)
- NAA50 (N-alpha-acetyltransferase 50, NatE catalytic subunit)
- MKLN1 (muskelin 1)
- CEP170 (centrosomal protein 170)
- XAF1 (XIAP associated factor 1)
- AP1G1 (adaptor related protein complex 1 subunit gamma 1)
- LMNB1 (lamin B1)
- SNX10 (sorting nexin 10)
- IGKV1D-13 (immunoglobulin kappa variable 1D-13)
- GUF1 (GTP binding elongation factor GUF1)
- GDAP2 (ganglioside induced differentiation associated protein 2)
- RWDD3 (RWD domain containing 3)
- RMND1 (required for meiotic nuclear division 1 homolog)
- ATP8B1 (ATPase phospholipid transporting 8B1)
- TRAPPC11 (trafficking protein particle complex subunit 11)
- CLDN15 (claudin 15)
- DPYD (dihydropyrimidine dehydrogenase)
- SH3GL1 (SH3 domain containing GRB2 like 1, endophilin A2)
- ABHD3 (abhydrolase domain containing 3, phospholipase)
- ADAM9 (ADAM metallopeptidase domain 9)
- FBXO5 (F-box protein 5)
- RPS4Y1 (ribosomal protein S4 Y-linked 1)
- AACS (acetoacetyl-CoA synthetase)
- CFAP74 (cilia and flagella associated protein 74)
- NUP58 (nucleoporin 58)
- ZNF140 (zinc finger protein 140)
- ATAT1 (alpha tubulin acetyltransferase 1)
- SDHAF3 (succinate dehydrogenase complex assembly factor 3)
- MORC3 (MORC family CW-type zinc finger 3)
- RBMS3 (RNA binding motif single stranded interacting protein 3)
- CLPX (caseinolytic mitochondrial matrix peptidase chaperone subunit X)
- RRP1 (ribosomal RNA processing 1)
- VILL (villin like)
- AZI2 (5-azacytidine induced 2)
- PCMTD2 (protein-L-isoaspartate (D-aspartate) O-methyltransferase domain containing 2)
- CRIPT (CXXC repeat containing interactor of PDZ3 domain)
- SDCBP (syndecan binding protein)
- CBLL1 (Cbl proto-oncogene like 1)
- PCYT2 (phosphate cytidylyltransferase 2, ethanolamine)
- WDR11 (WD repeat domain 11)
- CRY1 (cryptochrome circadian regulator 1)
- TOPORS (TOP1 binding arginine/serine rich protein, E3 ubiquitin ligase)
- LOC285830
- SLC25A24 (solute carrier family 25 member 24)
- ZBED1 (zinc finger BED-type containing 1)
- TMEM14A (transmembrane protein 14A)
- CER1 (cerberus 1, DAN family BMP antagonist)
- CEP83 (centrosomal protein 83)
- MED4 (mediator complex subunit 4)
- APPL1 (adaptor protein, phosphotyrosine interacting with PH domain and leucine zipper 1)
- RHPN1-AS1 (RHPN1 antisense RNA 1)
- NAA16 (N-alpha-acetyltransferase 16, NatA auxiliary subunit)
- GSTCD (glutathione S-transferase C-terminal domain containing)
- UBXN2B (UBX domain protein 2B)
- SEH1L (SEH1 like nucleoporin)
- STXBP3 (syntaxin binding protein 3)
- ZNHIT2 (zinc finger HIT-type containing 2)
- SLC50A1 (solute carrier family 50 member 1)
- CYTIP (cytohesin 1 interacting protein)
- MED17 (mediator complex subunit 17)
- PLCD1 (phospholipase C delta 1)
- NFE2L2 (NFE2 like bZIP transcription factor 2)
- HSPA4L (heat shock protein family A (Hsp70) member 4 like)
- PRELID3B (PRELI domain containing 3B)
- PLA2G12A (phospholipase A2 group XIIA)
- ATF1 (activating transcription factor 1)
- ZNF124 (zinc finger protein 124)
- PNRC1 (proline rich nuclear receptor coactivator 1)
- TWIST1 (twist family bHLH transcription factor 1)
- EPM2AIP1 (EPM2A interacting protein 1)
- GTF2F2 (general transcription factor IIF subunit 2)
- GTF3C5 (general transcription factor IIIC subunit 5)
- TMA16 (translation machinery associated 16 homolog)
- POLI (DNA polymerase iota)
- ZEB2 (zinc finger E-box binding homeobox 2)
- YARS2 (tyrosyl-tRNA synthetase 2)
- DNAAF2 (dynein axonemal assembly factor 2)
- DNAJC24 (DnaJ heat shock protein family (Hsp40) member C24)
- FUBP3 (far upstream element binding protein 3)
- TUBA1A (tubulin alpha 1a)
- RPRD2 (regulation of nuclear pre-mRNA domain containing 2)
- UBE2NL (ubiquitin conjugating enzyme E2 N like (gene/pseudogene))

Gene set: chlorphenesin-1432
